Organism: Homo sapiens
Source: CM4AI KOLF21J CRISPRi Gene Perturbation Atlas, Harmonizome

Up-regulated genes (222):
NLRP6, NXPE4, LBX2, CHRNB4, FHIP1B, EPB42, NR4A2, APOBEC3H, SLC5A7, AVP, TDRD9, RAB3IL1, CDCP2, ROPN1L, TMEM40, C1QTNF1, FUT3, AVL9, FMO2, RAB26, SHH, SMIM41, RNLS, IFI35, ZMYND15,
GML, CATSPER3, ADAD2, EPCIP, MYBPHL, NXNL1, LYSMD1, SYT5, UBE2QL1, KLHL12, COLEC10, TRIM3, ARPC5L, CD19, GPR22, SLC4A1, KLK12, ABCB11, FOXO1, MESP1, SPEM2, R3HDML, CEP126, TFG, KTN1,
LDHAL6B, MPEG1, TMIGD2, OCRL, FAM25C, DIPK1C, OCM2, SERPINB2, PRG2, DES, P2RY6, TEX35, RAP1GDS1, REX1BD, OPRL1, ACER1, OR2A25, MZF1, ZIC4, LOC124903317, FAM107B, FZD1, OR5H2, PNMA6F, FGF8,
SMLR1, LEF1, C4orf17, SPMIP10, JRKL, PCDH9, H1-8, CYP3A4, CSNK1A1L, GRP, SLC1A2, ACTG2, NAGPA, DGCR6, GJB3, SLFN11, TMPRSS15, ANXA2R, GLT6D1, GLYATL3, OLAH, MT3, POMC, RRH, PNLIPRP1,
SPMIP11, TRIM50, TMEM259, SLC25A2, TMEM179, LRRC31, APOL1, HSPB9, AOC1, HPS3, MAP1LC3C, CALCA, ISL1, OSGIN1, MUC17, SIGMAR1, GRAP, MYO18A, TMEM11, OR52H1, SFPQ, TICAM1, CCL5, TRAF1, PRSS36,
WSCD1, MGAT4D, KCNE2, SLITRK1, C8B, F2RL3, CIMIP4, TTC36, CACNG3, SCGB1A1, SMIM23, USP8, KLHL1, GPR12, OR9Q1, KCNK16, TRAF3IP3, C20orf204, RHBG, ICAM5, NRROS, IZUMO1, SV2B, EXOSC1, OVOL3,
DPF1, FAM229A, CTAGE15, APOL6, DNAAF6, CD8B, NYAP2, WNT16, OSTN, NR4A3, CXCR4, E2F8, ARHGEF3, TRIM72, C20orf144, TAFA3, TCF23, ALDH3A1, UBE2L5, KRT3, UPK3A, CAPN8, OR2D2, ZNF566, CDK12,
PTH2, NPAS4, CIMIP2A, COL19A1, SCML4, OR10A4, PGBDF, PADI6, NCKAP1L, MIA, EPX, CD48, TAS2R13, COL11A2, MAP3K1, FXYD5, LIMS3, SERINC4, CXCL16, PDE1B, PIK3R6, CLDN5, TMEM217, LY6H, ARSF,
TMEM270, SHD, TSG101, TMEM156, ZNF385A, GABRB1, CST1, HRG, UBTD2, PTCHD1, DMP1, SOST, IL6, CSNK2A2IP, E2F5, FSHB, C17orf113, FOXA2, ITGAL, FAM177B, RSPH10B2, C22orf31

Silenced gene: CCDC69
